Set: Hippocampal Neocortex 17 Mesial GSE134697 2
Species: Homo sapiens
Database: Enrichr library RNAseq Automatic GEO Signatures Human
Study: GSE134697
Set type: genes differentially expressed between conditions of a GEO RNA-seq study

Up-regulated or higher (250):
TNFRSF13C, RGS1, SEMA6A, PGM5, ST6GALNAC3, SLC8B1, SLCO2B1, TMEM256, MBOAT2, MPEG1, PCOLCE2, DOCK8, PROM1, CYBB, CHST9, DAAM2, ZNF677, TGFB1, ADA2, POLE4, CARNS1, STMP1, SAMD13, CRADD, HMGN1,
MAP4K4, EPM2A, BTN3A1, PLCB2, PCDH15, HYCC1, DUSP1, WSB1, TMEM198B, USP6NL, FBXL7, TJP2, RGL2, LZIC, TMC5, LRRC37BP1, NRBP2, SLCO3A1, PLPP4, KDM4C, ITGAX, KIF2A, PGGHG, STAB1, HIPK2,
HAS2, NAV1, TAL1, RP11-453E17.3, BNIP3P26, NKAIN2, PLEKHB1, LPAR6, SUMO2P17, P3H2, S100A2, PLXNB3, TANC1, MBNL3, PLXNB1, KLHL5, TET2, ATF7, IRX2, ENAH, CREB3L2, NIPSNAP3A, SUSD3, SERTAD3, NEUROG2,
IFI44L, DCAF17, SOWAHC, CERCAM, FLRT1, SFT2D2, REST, VANGL2, CRYAB, AKAP19, CSF1R, TMC6, SACK1A, IFI44, EGFL8, CTB-159G17.4, DENND1C, GAB2, CARD8, SEPTIN10, LHPP, SP110, PGPEP1, FUOM, SDK2,
SRGAP2, C8orf34, ADAP2, SPIN4, ZNF311, HEG1, SRGAP2C, HERC5, TNFRSF19, GAL3ST4, APBB1IP, P2RY13, SNX18, KLF3, CCND1, DSEL, PSMB9, RNF32, TP53INP2, APLF, TCIRG1, IRX1, FGF1, KLF7, CASKIN2,
NFIX, SPATA13, APLNR, ANTXR1, ARRDC4, ATM, LUZP2, GNB4, CLIC4, PLCG2, AC002429.5, ZBTB47, NFIA, UCP2, SCD, PADI2, H2AC6, PLD4, ST18, ZFP36L1, ENG, PPEF2, WDFY4, SP2, DOCK10,
GPR160, FOS, EFS, CORO1C, ZFP36L2, P2RY12, C1QC, C3, PLLP, MICA, ATP2A3, LDLR, FRMPD3, MOBP, DISC1, MT-ND4, TRIM34, KMT2C, DDX60, NEK7, ZNF354B, LRRC37A16P, UBA7, SAMD3, SEMA3D,
HEATR5A, FCHSD2, MARCHF8, TNC, TGFA, HEBP1, CLEC3B, FMNL3, EIF2D, MYH15, ERBIN, AC005086.3, USP40, PLK3, CD82, MOG, SAP25, C1QTNF3, FYCO1, LPAR5, PARP12, TUBA1A, MALL, VASH1, TYROBP,
OAS3, FAT4, DPYD, RMDN1, CKS1B, BCHE, ZNF608, SOS1, AOAH, PDCD1LG2, TMEFF2, RGL3, TIMP2, ALAD, RP11-439M15.1, WAS, COL4A5, NRSN1, CHST6, SOX11, RP11-111F5.5, LST1, PCDHGA11, CHD7, RP11-307N16.6,
CD44, ICOSLG, WNK1, B3GAT2, HPGDS, TAF15, CBS, FLNC, NOTCH1, RAP2C, PRRX1, HERC2P2, TPPP3, KLHL31, RIMBP3C, PLXDC2, POPDC1, INMT, C1QB, PEAK1, IFI16, DNM1P47, WDR74, WIPF1, HEY2

Down-regulated or lower (250):
ABCA4, AC004556.1, AC005477.1, AC068279.3, ACAD8, ACMSD, ADAMTS3, ADH1B, ADPRHL1, ALDH1L1, ALKBH4, ALKBH8, ALS2CL, ANK1, ARHGAP26, ARID5A, ARL4A, ASB13, ASB2, ASGR1, ATP4A, AVPI1, BAG5, BHLHA9, BICC1,
BMAL1, BMS1, BUB1B-PAK6, CACNA1G, CACNG2, CALB1, CAMKK2, CARTPT, CASQ1, CASZ1, CBLN2, CBR3, CCND3, CCNO, CDC6, CDCA5, CDH7, CH17-478G19.2, CH17-53B9.2, CHML, CHRNA2, CHRNA7, CNN2P2, CNST, COL23A1,
COQ3, CPXM1, CYGB, CYP4B1, DACH1, DHRS11, DIO3, DPEP3, DPH1, DRD1, DRGX, ECM1, EEF1AKMT2, EEF2K, EFNA5, EIF4E1B, EPHX4, EPN3, FAM117B, FAM161B, FAM162B, FAM217B, FAM47A, FBLN7, FBXO33,
FBXO40, FGFR1OP2, FILIP1L, FOXO3, FREM3, FSTL4, GALE, GAPDHP23, GAPDHP27, GAPDHP58, GAPDHP74, GATB, GJB3, GLCCI1, GLP2R, GPR150, GXYLT1P3, H2BC15, H3C1, H4C1, HNRNPA1P11, HPCAL1, HS3ST3A1, HSD3B1, HSFY2,
HTR1E, HTR3B, IGFBP2, IGFBP4, IGFBP6, IL1RAPL2, ISLR2, JADE1, KCNK3, KCNS1, KCNS2, KCTD1, KCTD2, KNSTRN, KRT5, LANCL3, LEO1, LPL, LRATD1, LRRC2, LRRC75B, LRRTM4, LTK, MANSC1, MAPK14,
MCHR2, METTL21C, MKRN2, MKX, MOCS3, MPP1, MRPL33, MSX1, MT1G, MTCL1, MYOM2, NEU3, NGB, NOS2, NPBWR1, NTM, NUAK1, NUDT10, OLFM4, OMD, ONECUT2, OPN3, PCDHA5, PCDHA6, PCDHB10,
PCDHGC4, PCP4L1, PDE4C, PDGFD, PDZD2, PIK3R1, PIK3R3, PIP4K2C, PKD2L1, PKP1, PLCB4, PLEKHA8, PLXDC1, PNMA6B, PPM1K, PPP1R3D, PRC1, PREP, PTGDR, PTX3, PVALB, RAD1, RAPGEF2, RARB, RASD2,
RASGRF2, RFX8, RGS6, RHBDL3, RILP, RNF43, RNF8, ROCK1P1, ROS1, RP11-20I23.1, RP11-512M8.5, RP11-707M1.1, RP11-766F14.2, RP4-809F18.1, RPRML, RPS6KC1, RXFP3, SCRT2, SH3RF2, SHD, SLC10A4, SLC22A10, SLC22A8, SLC26A8, SLC35D4,
SLC39A4, SLC46A2, SLC4A1AP, SMIM24, SMPX, SOHLH1, SOSTDC1, SPAG5, SPMAP2, STAMBPL1, STAR, STAT4, STEAP1, SUSD5, SYN3, SYT10, SYT2, TDRD1, TESPA1, TFCP2L1, TFR2, TIAM2, TMEM132D, TMEM196, TMOD1,
TNFRSF11B, TNFRSF25, TNNC2, TNNT2, TPBG, TPMT, TRBC2, TRERF1, TSNARE1, TSPAN9, USP43, USP9YP14, UTS2R, VAMP1, VSIG2, VSTM5, WI2-2118C23.2, YPEL4, ZBTB7C, ZC3H8, ZNF304, ZNF365, ZNF48, ZNF697, ZSCAN31
